Organism: Mus musculus
Source: Enrichr library RummaGEO DrugPerturbations 2025
Set type: genes differentially expressed after treatment with a drug or compound
Resource: https://rummageo.com/

Up-regulated or higher (702):
Abcb9, Abcc5, Abcg2, Abhd4, Ablim1, Ablim3, Abtb2, Acad11, Acadvl, Acox1, Acss2, Acta2, Actn4, Adamts1, Adamts5, Adamtsl4, Adgrb2, Adgrg6, Adgrv1, ADH1C, Adh7, Adrb2, Afap1l2, Afdn, Aff1, Agap2,
Agpat3, Ahi1, Akap12, Akap3, Alas1, Aldh1b1, Aldh3a1, Als2, Amotl2, Ampd3, Ank2, Ankrd40, Anxa6, Ap1b1, Ap3m2, Aplp1, Aplp2, App, Arhgap29, Arhgap42, Arhgap44, Arhgef10, Arhgef28, Arl4c, Arl6ip5,
Armcx2, Armcx3, Armcx4, Arnt2, Atf3, Atl3, Atoh8, Atp1b1, Atp2b3, Atp2b4, Atp6v0c, Atp6v0d1, Atp6v0e2, Atp6v1b2, Atp9a, B3galt1, B4gat1, Bcam, Bcar1, Bdkrb2, Bex3, Bicd2, Birc7, Blvrb, Bmf,
Bmp8b, Bst1, Btg2, Cacna1a, Cacna1b, Cacna1g, Cacna1s, Cacnb3, Cacul1, Cadm4, Calcoco1, Cald1, Camk2n1, Cav1, Cbr3, Ccdc68, Ccdc80, Ccdc92, Ccdc92b, Cckbr, Ccl2, Ccn1, Ccn2, Ccnd2, Ccndbp1,
Ccpg1, Cd109, Cd200, Cd248, Cd81, Cdc42bpg, Cdc42ep2, Cdc42ep3, Cdh9, Cdkl5, Cdkn1a, Cdon, Cebpa, Cercam, Cers4, Cgnl1, Chchd10, Chit1, Chrm3, Chrna4, Chst15, Ckb, Clec16a, Clip3, Cln6,
Cmtm8, Cnih2, Cnn1, Cnn2, Cnnm1, Cnpy1, Col12a1, Col4a2, Col5a3, Col6a1, Coro1c, Cpeb4, Cpt1a, Cpxm2, Cpz, Creb3, Crebl2, Crispld2, Cryab, Csdc2, Csf1, Csnk1e, Csrp1, Cstf2t, Cstpp1,
Ctsd, Ctsl, Ctsz, Cyb5r3, Cyp1b1, Cyp27a1, CYP4F22, Cys1, Dach2, Dact1, Dcaf5, Dcbld2, Dchs2, Ddit3, Degs1, Dennd2b, Dennd5b, Des, Dgka, Dipk2a, Dlc1, Dmd, Dnah5, Dnajc14, Dnajc6,
Dnm3, Dpysl3, Dsc2, Dsg2, Dusp1, Dusp15, Dusp16, Dusp26, Dusp3, Dusp8, Dysf, Edn1, Edn3, Eeig1, Efna3, Ehd4, Ehf, Eif2ak1, Elmod1, Elovl4, Emc7, Emx2, Enah, Enpp5, Entpd5,
Entrep1, Epb41l3, Epha1, Ephx1, Eps8l2, Esyt3, Etfdh, Evi5l, Exoc4, Exoc6b, Exph5, Ext1, Ext2, Fads3, Fam110b, Fam149a, Fam167a, Fam171b, Fam50a, Fat4, Fbln5, Fbxo25, Fbxw8, Fech, Fem1b,
Fetub, Fgd3, Fhl1, Fhod3, Filip1l, Flt4, Fmn2, Fmo4, Fmod, Frmd6, Fry, Fstl3, Fth1, Fuca1, Fuca2, G6pdx, Gab1, Gab3, Gabra4, Gabrb2, Gadd45b, Gadd45g, Galnt10, Garnl3, Garre1,
Gas6, Gask1b, Gca, Gclc, Glipr1, Glipr2, Glis3, Glp2r, Gm2a, Gnaz, Gng12, Got1, Gpc4, Gpm6a, Gpr160, Gramd2a, Grk3, Grk5, Gsn, Gstk1, H13, H1f2, H2ax, Hacd4, Hcfc1r1,
Hcn2, Hdac11, Hdac6, Hectd2, Hectd3, Heg1, Heph, Herc3, Hexa, Hexb, Hid1, Hipk2, Hmox1, Homer2, Hopx, Hoxa6, Hoxb13, Hoxb9, Hoxd8, Hr, Hsd17b11, Hspa12a, Hspa2, Hspb8, Ifit2,
Igfbp7, Igsf11, Il1rap, Inhba, Inpp1, Insc, Irf6, Itm2a, Ivd, Jak1, Jakmip2, Jun, Kcna4, Kcnt2, Kcp, Kif13b, Kif1a, Kif5c, Kitl, Klf11, Klf4, Klhdc8a, Klhl18, Klrg2, L1cam,
Lactb, Lama1, Lbx1, Ldhb, Lgals9, Lgmn, Lhfpl2, Lims2, Lin28a, Lmcd1, Lrp2, Lrrc15, Luzp1, Ly6g6c, Lynx1, Lzts3, Mab21l3, Mafk, Magi3, Maob, Map1lc3a, Map2, Map3k20, Map7d1, Map7d2,
Mapk8ip1, Mapkapk3, Mapt, Matn2, Mcam, Megf9, Mettl27, Mfge8, Mfng, Mfsd6, Mgll, Mid1ip1, Miga2, Mip, Mmp19, Mmp2, Pfn2, Mpp2, Mpp7, Mpped1, Mr1, Mras, Mrc2, Mrtfa, Msx1,
Mtmr3, Mturn, Mtus1, Mvp, Mxd4, Mxra7, Mxra8, Myh7b, Myo1c, Myo7a, Myrf, Nacc2, Nags, Napsa, Ncam1, Ncf4, Ndn, Ndnf, Ndrg1, Ndrg2, Ndrg4, Ndufv1, Nedd9, Nfe2l2, Nfe2l3,
Nfil3, Nherf1, Nhsl2, Nkain4, Nkx2-3, Nnmt, Nos2, Notch3, Notum, Nqo1, Nrep, Nrip3, Nrp1, Nt5c2, Ntn1, Nuak1, Nub1, Nup210, Ociad1, Olfm1, Osbpl2, Osbpl6, Osgin1, Osmr, Otogl,
Oxr1, Pacsin2, Pakap, Palld, Pamr1, Pag1, Paqr4, Paqr7, Parm1, Parp10, Pax2, Pbx1, pc, Pcdh8, Pde1b, Pde7b, Pdgfc, Pdlim3, Pdlim7, Pdxk, Pdzk1ip1, Pfkp, Phkb, Phospho1, Phtf1,
Phyh, Pik3ap1, Pik3r3, Pim1, Pja2, Pkhd1, Pla2g15, Plaat3, Plcxd2, Pld3, Plekha7, Plekhb1, Plpp1, Pltp, Plxdc2, Ppip5k1, Ppp1r15a, Ppp1r26, Ppp2r5b, Ppp3ca, Prelp, Prex1, Prickle2, Prkaa2, Prkaca,
Prkci, Prnp, Pros1, Prph, Prss23, Prune2, Psmb9, Psmf1, Ptges, Ptgs1, Pth1r, Ptk2b, Ptprj, Ptprk, Ptprn2, Pwwp3b, Pmp22, Rab3a, Rab3b, Rab3il1, Rangap1, Rapgef5, Rarres2, Rasgrf2, Rasgrp2,
Rassf2, Rassf8, Rb1, Rbm20, Rcan2, Rcn3, Rdh12, Ret, Rhbdd1, Rigi, Rims2, Ripk3, Ripk4, Rnd1, Rnd3, Rnf130, Robo2, Rpa1, Rps6ka5, Rragd, Rspo3, Rtn4rl1, Sall4, Samd9l, Saraf,
Sardh, Sbsn, Scamp5, Scly, Scn1b, Scrn1, Scrn3, Scube1, Scyl2, Sdc2, Sdc3, Sdsl, Sec62, Selenom, Selenow, Sema3b, Sema3d, Sema3f, Sema3g, Sema4f, Sema6a, Septin3, Septin4, Septin5, Serpine2,
Serpini1, Sertad4, Sesn3, Sftpd, Sgms1, Sh3bp4, Sh3bp5l, Shisa2, Shroom3, Sirt2, Slc16a2, Slc1a6, Slc22a23, Slc24a2, Slc24a3, Slc25a20, Slc25a23, Slc30a2, Slc35e3, Slc38a3, Slc39a4, Slc39a8, Slc3a2, Slc40a1, Slc48a1,
Slc4a2, Slc52a3, Slc6a8, Slco2b1, Slco3a1, Slpi, Smad9, Smap2, Smarca2, Smpd1, Snx18, Snx30, Sord, Sort1, Sox11, Spata6, Sptan1, Sptbn2, Sqstm1, Srgap3, Srgn, Srpk2, Srpx2, Srxn1, Ssbp2,
Ssu2, Stard13, Stard8, Stat1, Stim1, Stmn2, Ston2, Stra6, Stx11, Stxbp5l, Susd2, Synm, Synpo, Synrg, Syt11, Sytl4, Tac1, Tap1, Tap2, Tapbp, Tbc1d23, Tbc1d2b, Tbcd, Tcaf1, Tcaf2,
Me1, Tcf19, Tcn2, Tcp11l1, Tctn2, Tex15, Tg, Tgm1, Tgm2, Thbs1, Thbs2, Them6, Thy1, Ticam1, Timp3, Tle4, Tmem106c, Tmem130, Tmem139, Tmem145, Tmem150a, Tmem176b, Tmem270, Tmem37, Tmem43,
Tmem50b, Tmx2, Tnfrsf19, Tnfrsf9, Tom1l2, Tor3a, Tox3, Tppp3, Trabd2b, Trafd1, Trak2, Trp53inp2, Tspan13, Tspan31, Tspan5, Tspan7, Ttll1, Ttyh2, Tubb3, Tubb4a, Tuft1, Txnip, Ube2h, Ube2l6, Ubxn10,
Uchl1, Ulbp1, Unc5cl, Upk3a, Ush1c, Usp8, Ust, Vash1, Virma, Wdr1, Wls, Wnt11, Wnt9a, Wwc1, Ywhag, Zbtb4, Zc2hc1a, Zdhhc14, Zfand3, Zfp287, Zfp354c, Zfp36l1, Zfyve1, Zhx1, Zkscan5,
Zmpste24

Down-regulated or lower (1424):
Aasdhppt Aatf Abcb1b Abce1 Abhd14a Abr Abtb3 Acan Ackr3 Acsbg1 Acsl3 Acsl5 Acsl6 Actl6a Actr5 Actr8 Acy1 Adam12 Adam19 Adcy7 Add2 Adipor2 Adm2 Adora1 Adpgk
Adss2 Afg2a Agpat5 Ahctf1 Ahcy Aimp1 Ak4 Ak5 Akap8 Akt2 Alcam Aldh16a1 Aldh1a3 Aldh9a1 Alg10 Alg9 Alkbh1 Alyref Angel2 Angpt2 Angptl2 Ank Ank1 Ankrd10 Ankrd13b
Ankrd16 Ankrd23 Ankrd24 Ankrd27 Ankrd28 Ankzf1 Ano8 Anp32b Antxr1 Antxr2 Anxa10 Ap1g2 Ap4m1 Apobec1 APOBEC3H Appl2 Aprt Aqp1 Aqp3 Aqp5 Arap3 Areg Arf6 Arglu1 Arhgap22
Arhgap27 Arhgap45 Arhgef1 Arhgef39 Arl14ep Arl6ip6 Arrdc3 Dok1 Asap2 Aspm Asxl2 Atf1 Atg9b Atic Atp10a Atp11c Atp23 Atp5mc2 Atp6v0a4 Atrx Azin2 B3galnt2 B4galt2 B4galt7 Bag4
Bahcc1 Bard1 Baz1a Bbs12 Bcar3 Bcat1 Bcat2 Bccip Bcl2l12 Bcl2l15 Bcl7a Bclaf1 Bend3 Bloc1s3 Bmi1 Bmp7 Bok Bora Bpnt1 Brcc3 Brd8 Brd9 Brms1l Bscl2 Btc
Bub1 Bub1b Bzw2 C1galt1 Cacnb2 Cacybp Cadm1 Camk2d Capg Capn1 Capn7 Caprin1 Card14 Card6 Cars1 Cars2 Casd1 Casp3 Cavin3 Cbfb Cbx3 Cbx5 Cc2d1b Cc2d2a Ccar1
Ccar2 Ccbe1 Ccdc125 Ccdc137 Ccdc66 Ccdc88b Ccna2 Ccnb1 Ccnb1ip1 Ccnb2 Ccne2 Ccnf Ccnj Ccnl1 Ccnl2 Ccnt2 Cct4 Cct5 Cd93 Cdc20 Cdc25c Cdc26 Cdc42ep5 Cdc7 Cdca2
Cdca7 Cdca8 Cdh17 Cdk10 Cdk4 Cdk7 Cdyl2 Cebpg Cebpz Celf1 Cenpa Cenpe Cenpq Cenps Cenpv Cep135 Cep152 Cep250 Cep295 Cep43 Cep70 Cep72 Cep76 Cep78 Cep83
Cept1 Cfap69 Cgas Chd3 Chek1 Chlsn Chml Chrac1 Chrnb1 Chtop Cilk1 Cip2a Clasrp Cldn7 Clic1 Clk2 Cmtm3 Cnksr1 Cnot6 Cnot7 Cnpy2 Cnpy4 Cntfr Cntrl Cntrob
Coa7 Coil Commd1 Cpe Cpsf2 Cpsf4 Cpsf6 Cr1l Crb3 Creb1 Creb3l2 Crebbp Crebzf Crhbp Crlf3 Crls1 Crybg1 Cse1l Csf3 Csnk1g2 Cstf2 Ctbp1 Ctnnal1 Ctse Ctsh
Ctu2 Cul1 Cwc22 Cwh43 Cyrib Cyth2 Cyth4 Czib Dars2 Dazap1 Dbf4 Dcaf15 Dcaf17 Dcaf8 Dcph1 Dctd Dctpp1 Dcun1d1 Dcun1d5 Ddhd2 Ddx11 Ddx18 Ddx28 Ddx39a Ddx39b
Ddx3x Ddx51 Ddx56 Dennd11 Dennd6a Depdc1a Dera Dffb Dgcr8 Dgkd Dgkz Dhps Dhx38 Dhx57 Dimt1 Dis3 Dis3l Dkc1 Dkk2 Dlgap5 Dll4 Dlst Dmtf1 Dna2 Dnajc17
Dnajc2 Dock11 Dock8 Dock9 Dph1 Dph3 Dpy30 Dpysl2 Dscc1 Dse Dtwd1 Dtx3 Dtymk Dus1l Dus3l Dusp11 Dusp5 Dusp6 Dusp7 Dusp9 Dvl2 Dzip1l E2f3 E2f4 E2f5
E2f6 E2f8 E4f1 Ears2 Ebf4 Echdc2 Echs1 Ecpas Eed Eef1akmt1 Eef1b2 Eef1e1 Eef2k Efna1 Eif2b5 Eif3e Eif4a1 Eif4b Eif4g2 Eif5 Eif5a Elk4 Elovl6 Elp6 Emg1
Eml1 Emp1 Emp3 Entpd1 Entr1 Entrep2 Epcam Eprs1 Eps8 Eri2 Errfi1 Esco1 Etaa1 Etv1 Etv4 Ewsr1 Exoc3l4 Exoc5 Exosc10 Exosc3 Exosc7 Exosc8 Eya2 Ezr Fabp5
Fam110c Fam193b Fam78b Fanca Fancd2 Fance Far1 Farsa Fastkd2 Fbf1 Fbxl14 Fbxl19 Fbxl3 Fbxo11 Fbxo30 Fbxo31 Fdx1 Fer1l6 Fermt1 Fes Fgf2 Fgfr1op2 Fhdc1 Fkbp10 Fkbp11
Fkbp3 Fkbp4 Fkrp Fktn Fmnl1 Fmr1 Fnbp4 Fndc3a Foxa1 Foxf1 Foxn2 Frmd4a Fsaf1 Fstl5 Ftsj3 Fubp1 Fubp3 Fundc1 Fut4 Fut8 Fxyd5 Fzd5 G2e3 Gabpa Gabpb2
Gadd45gip1 Galc Gale Galk1 Galnt1 Galnt3 Galnt7 Gap43 Gar1 Garin5b Gcat Gcfc2 Gcnt1 Gcnt3 Gcnt4 Gcsh Rgs16 Gfod1 Gfpt1 Galt Gins1 Gja1 Gjb3 Gjd3 Glmn
Glod4 Glrx3 Gls2 Gls Gmfb Gmnn Gna13 Gng5 Gnl3 Gnpda2 Golga1 Gpbp1 Gpbp1l1 Gpr137b Gpr87 Gpx2 Grk2 Grk6 Gsdmd Gstcd Gtf2a1 Gtf2i Gtpbp10 Gtpbp4 Gucd1 Guf1
Gusb H2az1 Hacd1 Has2 Has3 Hdgf Hemk2 Herc4 Hgh1 Hilpda Hirip3 Hmbs Hmga1 Hmga2 Hmgb1 Hmgb2 Hmgb3 Hmgcll1 Hmgn2 Hmmr Hnrnpa1 Hnrnpa2b1 Hnrnpa3 Hnrnpc Hnrnpd
Hnrnpdl Hnrnph1 Hnrnph3 Hnrnpl Hnrnpll Hnrnpm Hnrnpu Hook2 Hpdl Hspa4l Hspbp1 Hspd1 Hspe1 Hsph1 Htra2 Hyal2 Iars2 Icam1 Igfbp3 Igfbp4 Il11 Il12rb1 Il18rap Il1a Il23a
Il24 Ilf3 Impdh2 Ing5 Inha Ino80 Ino80c Inpp4b Insig1 Rif1 Ints12 Ints2 Ints6 Ints8 Ipmk Ipo5 Ipo7 Iqce Irak1 Irf2bp1 Irf2bp2 Irx3 Isg20l2 Isy1 Itch
Itga2 Itgb2 Itgb7 Itsn2 Ivns1abp Iws1 Jade1 Jak2 Jmjd6 Kansl3 Kat2a Kat5 Kbtbd2 Kcnf1 Kcnk1 Kcnk2 Kcnk5 Kcnk6 Kcnn4 Kdf1 Khdc4 KIAA1143 Kif15 Kif20a Kif23
Kif2c KIF4A Klhdc2 Klhl1 Klhl2 Klhl23 Klhl9 Klk8 Kmt5b Knl1 Kpnb1 Kras Krt13 Krt18 Krt23 Krt7 Krt8 Krtcap3 Kti12 Lad1 Lamc2 Lap3 Large2 Larp4 Lbr
Lcorl Ldha Ldlr Lepr Lgals3 Lgals3bp Lgals4 Lif Lig3 Limd2 Lipg Llgl1 Lmntd2 Lpar1 Lratd1 Lrfn4 Lrp8 Lrrfip1 Lrrk1 Lrrk2 Lrwd1 Lsm2 Lsm4 Lsm5 Lsm7
Ltap1 Luc7l Luc7l2 Luc7l3 Lyar Lypla1 Lysmd3 Mafg Magt1 Malt1 Man1a Man2a1 Map2k6 Map3k2 Map3k5 Gck Mapk11 Mapk12 Mapk6 Mapk8 Marchf8 Marcksl1 Matr3 Maz Pcm1
Mbd3 Mbtd1 Mbtps2 Mcm3ap Mcph1 Mcrip2 Mcu Mettl1 Mettl22 Mettl6 Mex3a Mex3b Mex3c Mex3d Mfsd2a Mgat3 Mgat4a Mgat5 Mier2 Miga1 Miip Mims1 Mipol1 Mis18bp1 Mix23
Mkln1 Mllt10 Mmd Mmp13 Mgat2 Mogs Morc4 Mphosph10 Mpzl3 Mrc1 Mre11a Mri1 Mrpl12 Mrpl41 Mrpl47 Mrpl54 Mrto4 Msh2 Msi2 Msl1 Msmo1 Msto1 Mta1 Mtbp Mtcl1
Mtdh Mterf3 Mtf2 Mthfd1 Mthfd1l Mthfd2l Mthfsd Mtln Mtmr10 Mtss1 Mybl2 Mycbp2 Mydgf Myef2 Myo19 N4bp2 Naa10 Naa15 Naa16 Naa25 Nae1 Nap1l1 Nasp Nat10 Ncapg
Ncs1 Ndufaf6 Ndufs1 Neil3 Nek6 Nemf Nenf Nexmif Nexn Nip7 Nipal1 Nkain1 Nkapd1 Nle1 Nln Nlrp3 Nmnat1 Nmt2 Nob1 Noc2l Noct Nol9 Nop2 Nop53 Nop56
Nopchap1 Notch4 Npepl1 Nphs1 Npm1 Npm3 Nptx1 Nr1d2 Nr2c2ap Nr2f1 Nr4a1 Nrarp Nras Nrde2 Nrip1 Nrn1 Nrp2 Nsd1 Nsd2 Nsmaf Nsun2 Nt5c Nt5c3 Nt5e Ntm
Nubp1 Nucleolin Nudcd1 Nudcd2 Nudt14 Nudt15 Nudt21 Nudt3 Nudt5 Nudt8 Nup107 Nup205 Nup37 Nup85 Nxf1 Nxn Nynrin Oaf Oard1 Obi1 Ociad2 Odc1 Odf2l Oga Ogt
Orc4 Osgepl1 Ostn Otud4 Oxa1l P2ry12 Pabpc4 Pabpn1 Padi2 Padi4 Pafah1b3 Pak1ip1 Palm3 Pals2 Pank4 Panx1 Paox Papola Parn Parpbp Patz1 Pax6 Paxbp1 Pbk Pbrm1
Pbx2 Pcbp1 Pcdh7 Pcgf6 Pcsk1n Pcsk4 Pcsk6 Pcsk9 Pcyt2 Pdcd2 Pdcd7 Pde7a Pdp1 Pdp2 Pds5a Pdss1 Per3 Pfkl Pfn1 Pgap1 Pigf Pgls Pgm3 Phb2 Phf1
Phf19 Phgdh Phkg2 Phlda2 Pibf1 Piezo2 Pif1 Pigp Pih1d1 Pik3ca Pilra Pim3 Pimreg Pitpnc1 Pja1 Pkn3 Plce1 Plek2 Plekha2 Plekhg4 Plekhj1 Plekho1 Plk1 Plk4 Plpp2
Plpp5 Pls1 Pmepa1 Pnisr Pnpla6 Pnpt1 Podxl Poglut1 Poglut2 Poglut3 Pola2 Pold3 Pole2 Polg2 Polm Polr2c Polr3d Polr3g Pomgnt1 Pop1 Ppa1 Ppa2 Ppan Ppat Ppcdc
Ppfibp1 Ppid Ppip5k2 Ppp1r14b Ppp1r9a Ppp3cc Ppp4c Ppp4r3a Ppp4r3b Ppp5c Ppp6r1 Prap1 Prdm15 Prdm8 Prkg2 Prl Prmt1 Prmt3 Prmt5 Prmt7 Prodh Prom1 Proser3 Prpf40a Prpf4b
Prr11 Prr5 Prrg2 Prrx1 Prss22 Prxl2a Psat1 Psma3 Ptbp2 Ptcd3 Ptges3 Ptgr3 Ptpa Ptpmt1 Ptpn22 Ptpn5 Ptpn6 Pum2 Pus1 Pus10 Pus3 Pus7 Pus7l Pusl1 Pwwp3a
Qars1 Qrfp Qrsl1 Qtrt1 Qtrt2 Rab34 Rabggtb Rabl6 Rack1 Rai14 Ramp3 Ranbp2 Rap1gap Rap2c Rapgef3 Rarg Rasa1 Rasa2 Rasef Rbck1 Rbm10 Rbm15b Rbm25 Rbm26 Rbm39
Rcn1 Rcbtb1 Rcbtb2 Rcc1 Rcc1l Rcc2 Rcn2 Pan2 Recql4 Rexo4 Rfxank Rgs19 Rgs2 Rgs20 Rhbdd3 Rhebl1 Rhno1 Rhpn2 Rin1 Riok2 Cck Rlim Rnaseh1 Rnf121 Rnf139
Rnf170 Rnf183 Rnf217 Rnf220 Rnf44 Sag Rnf7 Rnft1 Rnmt Rnpep Rorb Rpa3 Rpf1 Rpf2 Rph3a Rpia Rpl10a Rpl12 Rpl13a Rpl15 Rpl18 Rpl18a Rpl22l1 Rpl3 Rpl31 Rpl34
Rpl35 Rpl35a Rpl36 Rpl36a Rpl41 Rplp1 Rps11 Rps14 Rps15a Rps17 Rps19 Rps20 Rps23 Rps24 Rps25 Rps27a Rps29 Rps3 Rps3a1 Rps6ka2 Rps6ka4 Rps7 Rps9 Rpusd4 Rrm1
Rrm2 Rrp1b Rrp9 Rrs1 Rsbn1 Rsl1d1 Rsrc2 Rsrp1 Rtel1 Rufy4 Ruvbl1 Ruvbl2 Rwdd2b S1pr1 Samd1 Samd5 Sanbr Sass6 Sav1 Saysd1 Scara3 Scrn2 Scyl1 Sdad1 Sdcbp2
Sec61b Seh1l Selenos Selp Sema3a Sema6d Sema7a Senp6 Sephs1 Septin10 Serp1 Set Sf3b1 Sfpq Sft2d1 Sfxn1 Sfxn2 Sfxn5 Sgms2 SGO2 Sh2b3 Sh2d5 Sh3bp2 Shf Shmt1
Shmt2 Sigirr Siglec15 Sinhcaf Sirt1 Sirt6 Six5 Ska1 Skp2 Slc12a2 Slc16a1 Slc16a13 Slc17a6 Slc19a1 Slc1a5 Slc20a2 Slc25a32 Slc25a33 Slc25a37 Slc25a38 Slc25a5 Slc26a9 Slc30a7 Slc35a1 Slc35d1
Slc35g1 Slc38a6 Slc39a10 Slc4a7 Slc68a1 Slc72a1 Slc7a6os Slc7a8 Slc9a2 Slc9a5 Slf1 Slk Slmap Sltm Smad2 Smad5 Smarca5 Smarcad1 Smarcb1 Smarcd2 Smc4 Smc5 Smchd1 Smco4 Smg5
Smg9 Smim3 Smndc1 Smo Sms Smyd2 Smyd5 Snapc3 Sncg Snrnp40 Snrnp48 Snrpa1 Snrpe Snx5 Snx9 Socs6 Sox13 Sox17 Sp1 Spag7 Spata13 Spats2 Spdl1 Sphk2 Spo11
Spopl Spout1 Spred3 Spry2 Spry4 Spsb1 Srd5a1 Srek1 Srm Srpk1 Srrt Srsf1 Srsf10 Srsf11 Srsf2 Srsf3 Srsf5 Srsf6 Srsf7 Ssr3 Ssr4 St3gal6 St7 Stag2 Stat6
Stc1 Stk25 Stn1 Strn4 Styk1 Suclg2 Sugp2 Supt16 Supt20 Susd1 Suv39h2 Suz12 Swt1 Syncrip Syne1 Syne3 Synj2 Tada1 Taf1a Taf1d Taf4b Taf5l Tafazzin Tapt1 Tarbp2
Tardbp Tars1 Tbc1d13 Tbl3 Tcerg1 Tcf25 Tcf3 Tcf7 Tcf7l2 Tcim Tead2 Tead4 Telo2 Tent2 Terf1 Tex10 Tfap4 Tgif1 Thap3 Thbd Thoc1 Thoc7 Thop1 Thrb Thyn1
Tia1 Tial1 Tiam2 Tigit Timcc Timm44 Timm8a1 Timm9 Tirap Tk1 Tkt Tlnrd1 Tm2d3 Tm4sf1 Tmed5 Tmeff1 Tmem120a Tmem128 Tmem161b Tmem163 Tmem165 Tmem200a Tmem238 Tmem243 Tmem252
Tmem263 Tmem33 Tmem39a Tmem44 Tmem68 Tmem97 Tmf1 Tmpo Tmprss4 Tmx3 Tnfaip2 Tnfaip8l1 Tnfrsf12a Tnfsf11 Tnks2 Tnpo1 Tns4 Tomm40 Top1 Top2a Top2b Tor4a Tpp2 Tra2a Trabd
Traf3ip2 Trib2 Trim24 Trim27 Trim39 Trim59 Trim65 Trip10 Trip13 Trmt1 Trmt10a Trmt10c Trmt13 Trnt1 Trpm7 Trub1 Tshz1 Tspan14 Tsr1 Ttc14 Ttc21b Ttc3 Ttc32 Ttc39b Ttc6
Ttll4 Ttyh1 Tubgcp4 Tubgcp5 Txnrd2 U2af2 U2surp Ubald2 Ube2m Ube2q2 Ube2ql1 Ube3a Ubfd1 Ubox5 Ubp1 Ubqln4 Ubtf Ubxn7 Uchl5 Ufc1 Uhrf1 Uimc1 Unc13a Unc13d Unc50
Upp1 Usf2 Usp10 Usp12 Usp15 Usp3 Usp33 Usp45 Usp7 Uspl1 Utp18 Vars2 Vash2 Vasp Vcpkmt Vegfa Vill Vps36 Vstm5 Wdhd1 Wdr12 Wdr13 Wdr3 Wdr36 Wdr4
Wdr43 Wdr5 Wdr73 Wdr74 Wdr75 Wdr77 Wdr90 Wipf1 Xbp1 Xiap Xkr5 Xpo1 Xpo4 Xpot YAE1 Yars2 Ydjc Zbed3 Zbed4 Zbtb12 Zbtb35 Zbtb41 Zbtb48 Zc3h7a Zdhhc13
Zfc3h1 Zfp207 Zfp260 Zfp280c Zfp280d Zfp329 Zfp341 Zfp518a Zfp57 Zfp618 Zfp639 Zfp653 Zfp692 Zfp740 Zmym2 ZNF236 ZNF248 ZNF292 ZNF446 ZNF606 Zranb2 Zzz3

Set: GSE164757,GSE164759 1 V 2 TRAMETINIB MOUSE
Study: GSE164757, GSE164759
